Set: SIGLEC7
Species: Homo sapiens
Database: Harmonizome dataset LINCS L1000 CMAP CRISPR Knockout Consensus Signatures
Description: sialic acid binding Ig-like lectin 7.  (NCBI Entrez Gene Database, 27036)
Link: https://ncbi.nlm.nih.gov/gene/27036
Set type: gene perturbation
Association: gene-gene associations by differential expression of gene A following perturbation of gene B
Measurement: gene expression by L1000 assay

Increased expression (249):
IFI44L, IFIT1, NIBAN1, SNX11, IFI44, HERC6, ISG15, OAS2, TNFSF10, GAPDH, CASP10, MX1, OAS1, TM4SF1, IFITM1, GNAS, HERC5, KYNU, CXCL10, MSLN, AQP3, OAS3, MAGEA3, PRKCA, HACD1,
IFIH1, LAPTM4B, MAL, PRAME, IFI35, IFIT3, CSGALNACT1, SYNGR3, TARP, SVIL, ANXA3, ID1, COCH, USP18, ARG2, ALOX5AP, LAMP3, CCL5, PCP4, LGALS3BP, NME4, IFI27, MXRA7, ERAP2, MRPL33,
CEACAM6, KCNJ16, RBKS, RTP4, GALNT3, DIRAS3, STAT1, ITK, LGALS13, DLK1, ACP3, ANXA1, CXCL11, LYPD1, SLC6A14, RSAD2, COL4A6, GPM6A, ALDH3B1, RIGI, PSMB8, MRPL40, SAMHD1, FOXG1, ANO10,
WT1, S100A10, PTHLH, FOLR1, IFIT2, UQCR10, MYO1C, SFTPA2, LCN2, GTF2H5, HSPA8, TNFAIP3, CDH3, PDGFC, TFDP2, SP110, IFIT5, RPL36, TRIM14, DRC9, BABAM2, LY75, MX2, GPR171, PARP12,
RNF167, PAK1, FLRT3, LBH, SLC15A2, GLOD4, SP100, DUOX2, SLPI, LGALS1, OASL, SCGB1A1, NDFIP1, ATP5PD, PSMB9, CD4, LAMC2, ADGRE1, IKBKE, ITGA3, MAGEA12, ARHGEF3, PPM1H, CCT4, PFKP,
FABP7, ATP8A1, PDE4D, ERGIC3, RPN2, GPR65, IFI6, CTSS, PRKCH, CSRP3, SOAT1, LAGE3, CD1D, ATP5F1E, MSMO1, RAD51C, GSTP1, SELL, SERPINB6, TCEAL1, SAMD9, SLC25A12, PLEKHB1, DDX60, IRF9,
TRIM21, PI3, NCOA4, MLF1, RALB, S100A7, FOSL2, PLSCR1, OPTN, LZTS3, PMEPA1, WFDC1, SPOCK2, CD2, CYBRD1, CETN2, TEAD4, FAHD2A, ADRA2A, HOPX, CDC42EP3, LRRN3, SPRR3, TREM1, DHRS9,
ATP5MC2, BTN3A2, NKX3-1, KLRB1, VNN1, ARHGAP15, NCF2, GPRC5A, SV2A, PIP5K1B, CHKB, UBE2L6, BTN3A3, GYPC, PDZK1IP1, TRIM22, CCDC6, LPAR6, MLH1, ADPRM, NDRG3, IL32, TNNC1, OTULINL, IL2RG,
AKR7A2, TNIK, CHRNA5, LCP1, HOMER1, NPTX2, BST2, KCNMA1, CCR2, TSPAN8, SPAG16, DUSP22, RWDD2A, OGFOD3, C1RL, KRT13, TPD52L1, TENT5A, PLBD1, PCTP, FGF13, PHB2, EDEM2, HDAC9, CADM1,
COL4A5, SHFL, CCR7, GALC, HAUS4, DRG1, MZT2A, ZNF410, BCL11B, RNASE6, RFC2, DPYSL3, GALNT12, VAMP8, MDH1, AGA, STATH, SLC2A5, MUC5AC, TDRD7, ANKRD13C-DT, TCTN3, GDI2, GPN1

Decreased expression (249):
SCGB1D2, SCGB2A2, SERPINF1, CXCL14, TIMP3, G0S2, SPON2, AEBP1, CASP2, NEAT1, ASPN, COMP, GAS1, CDC20, APOD, ADH1B, HNRNPL, ADIRF, CA2, MFAP5, MXRA5, SCGB2A1, ANGPTL2, FABP4, SCUBE2,
GREM1, RARRES2, FBLN2, KRT19, FASN, TNFAIP6, CTSK, SPINK1, TMT1A, DDX39A, EIF5A, EIF2S3, PDGFRL, CEL, TBC1D9, SFRP4, MMP11, CILP, C14orf132, FBLN1, FADS3, MTUS1, RAPSN, TMEM176B, INHBA,
COL6A2, CCL19, PLIN1, GAS6, PLAAT3, ANKRD11, MXRA8, THY1, ADIPOQ, COL10A1, SNAI2, MMP9, TCF4, CDH11, TNC, GOLGA8A, CAV1, ELN, USP7, ZDHHC6, MCM2, SDC2, GLA, SYNE3, PNN,
ASPH, STK10, CYP26B1, SLC20A1, BRD4, SLC30A1, DACT1, MGLL, GPNMB, MBL2, HOXC6, RGS5, KHDRBS3, SLC7A5, MAFB, PFKFB3, MFAP2, IL1R1, RGS16, ESR1, TFF3, EMP1, NID2, COL16A1, SERPING1,
PXDN, LPAR1, ISLR, LRRC15, PLXNC1, PNISR, AZGP1, ZNF423, AHNAK, ABCA8, IRS2, NOTCH1, XIC, PAPSS2, CD36, C1QTNF3, SDC1, THBS2, MMP1, POLR2D, ENPP2, ACKR3, THBS4, DCN, DKFZP586I1420,
RUNX1T1, SWAP70, SLIT2, ANKRD10, NVL, BGN, LAMP5, PSD3, BANP, TAGLN, DDX3X, KRT23, CRABP2, GOLIM4, TMPRSS4, CTSD, GPAA1, TPBG, LAMB1, RBBP8, NUTF2, KRT8, ANKRD12, NNMT, TAF9,
PDZK1, ALDH1L1, DSP, NPY1R, SRRT, ENPP1, SLC39A6, SEPTIN10, ZCCHC14, PAX5, MIR22HG, ARHGEF10, MBD1, MTCL1, KLF13, SERINC5, ASRGL1, ZC3H13, TOX3, PLPP3, GBA1LP, ABHD6, FGL1, NPIPA1, TMEM70,
PDGFRB, CNN3, SLC35D1, FRZB, PLA2G2A, SETBP1, PPP1R1A, ANPEP, WSB1, ZNF91, HMGB2, PCK1, VAMP1, PLXDC1, LUC7L, AGAP1, ECM2, SPRY2, FST, BAD, SLCO4A1, RAMP1, PRDX2, CD81, UBR5,
LYN, PRKAR2B, ZNF83, CLEC3B, SVEP1, CDKN2A, MMP3, ZNF706, CPM, AMBP, DNMT1, PCOLCE, INSR, THBS1, SERPINB5, ITGB5, RGCC, PDE4DIP, CYB5R2, LEF1, CEPT1, SLC16A6, TCERG1, ARGLU1, MFHAS1,
CHD4, LTB, MARCHF3, PTK2, CA12, CYB5A, TCF7L2, OLFM1, BSG, FTH1, BHMT2, CST6, TMEM259, ACSL1, SLC75A1, ARHGAP35, ST3GAL1, CDK14, KRT14, APOE, SPARCL1, NRCAM, RUFY3, TPD52
